Organism: Homo sapiens
Source: Enrichr library LINCS L1000 Chem Pert
Set type: genes differentially expressed after treatment with a drug or compound
Resource: https://clue.io/

Up-regulated or higher (77):
- CD40 (CD40 molecule)
- SRPK3 (SRSF protein kinase 3)
- SOD2 (superoxide dismutase 2)
- ATP8B2 (ATPase phospholipid transporting 8B2)
- PLXNA1 (plexin A1)
- PODXL (podocalyxin like)
- BET1 (Bet1 golgi vesicular membrane trafficking protein)
- COMMD4 (COMM domain containing 4)
- KCNK1 (potassium two pore domain channel subfamily K member 1)
- PLSCR2 (phospholipid scramblase 2)
- PIGF (phosphatidylinositol glycan anchor biosynthesis class F)
- CETN1 (centrin 1)
- KLHL21 (kelch like family member 21)
- PRX (periaxin)
- SLC22A1 (solute carrier family 22 member 1)
- GBX2 (gastrulation brain homeobox 2)
- SSTR3 (somatostatin receptor 3)
- RASGRF1 (Ras protein specific guanine nucleotide releasing factor 1)
- DUSP7 (dual specificity phosphatase 7)
- SIKE1 (suppressor of IKBKE 1)
- DTL (denticleless E3 ubiquitin protein ligase adapter)
- CLEC1B (C-type lectin domain family 1 member B)
- RGS5 (regulator of G protein signaling 5)
- MELK (maternal embryonic leucine zipper kinase)
- IQGAP1 (IQ motif containing GTPase activating protein 1)
- LINC00574 (long independently transcribed non-coding RNA 574)
- ADCK2 (aarF domain containing kinase 2)
- ANKRD40CL (ANKRD40 C-terminal like)
- EPRS1 (glutamyl-prolyl-tRNA synthetase 1)
- QKI (QKI, KH domain containing RNA binding)
- ETHE1 (ETHE1 persulfide dioxygenase)
- ZNF355P (zinc finger protein 355, pseudogene)
- RFC5 (replication factor C subunit 5)
- PAF1 (PAF1 component of Paf1/RNA polymerase II complex)
- RFX1 (regulatory factor X1)
- RPL18 (ribosomal protein L18)
- CNDP2 (carnosine dipeptidase 2)
- ADARB1 (adenosine deaminase RNA specific B1)
- ITGB1 (integrin subunit beta 1)
- DENR (density regulated re-initiation and release factor)
- CEP135 (centrosomal protein 135)
- STAT5B (signal transducer and activator of transcription 5B)
- SLC30A10 (solute carrier family 30 member 10)
- PPP1R14B (protein phosphatase 1 regulatory inhibitor subunit 14B)
- JPT2 (Jupiter microtubule associated homolog 2)
- ALDH9A1 (aldehyde dehydrogenase 9 family member A1)
- LSM14A (LSM14A mRNA processing body assembly factor)
- ERC2 (ELKS/RAB6-interacting/CAST family member 2)
- EDA2R (ectodysplasin A2 receptor)
- CHD8 (chromodomain helicase DNA binding protein 8)
- RFPL2 (ret finger protein like 2)
- SRC (SRC proto-oncogene, non-receptor tyrosine kinase)
- FMO5 (flavin containing dimethylaniline monoxygenase 5)
- PPP2R5D (protein phosphatase 2 regulatory subunit B'delta)
- ARMC9 (armadillo repeat containing 9)
- ACTB (actin beta)
- AKIRIN2-AS1
- SLC3A2 (solute carrier family 3 member 2)
- LAIR1 (leukocyte associated immunoglobulin like receptor 1)
- PLXNB2 (plexin B2)
- HSPH1 (heat shock protein family H (Hsp110) member 1)
- CDK1 (cyclin dependent kinase 1)
- LMO4 (LIM domain only 4)
- ALDOA (aldolase, fructose-bisphosphate A)
- COL4A3 (collagen type IV alpha 3 chain)
- OXCT1 (3-oxoacid CoA-transferase 1)
- SPINK2 (serine peptidase inhibitor Kazal type 2)
- NRF1 (nuclear respiratory factor 1)
- DHRS12 (dehydrogenase/reductase 12)
- GGCX (gamma-glutamyl carboxylase)
- LINC03124 (long independently transcribed non-coding RNA 3124)
- CASP10 (caspase 10)
- SLC29A1 (solute carrier family 29 member 1 (Augustine blood group))
- PKP3 (plakophilin 3)
- NPRL3 (NPR3 like, GATOR1 complex subunit)
- ATP6V0E1 (ATPase H+ transporting V0 subunit e1)
- GPRASP3 (G protein-coupled receptor associated sorting protein family member 3)

Down-regulated or lower (76):
COBLL1, GFER, GUF1, TRAM2, TPD52L2, FTCD, EXTL1, RRP12, ASTN1, COCH, DNAJC24, ALDH4A1, ARPC2, CABIN1, RAB3GAP1, CFLAR, GRM2, SATB1, GJB5, BCKDK, CASP3, CASP1, ZMIZ1, UBE3C, CTTN,
ANXA11, ARL4A, FOLH1, FRZB, AASDHPPT, CCT3, CHMP6, ATP2B2, CAPN2, KLHL35, BECN1, APOE, AGK, ACKR1, DDX19A, SKIC2, ATP2C1, COG7, SMNDC1, ATP5MJ, AGTR2, H2AC11, DOK1, GTF2E2, BAHCC1,
HMGCR, ATN1, GABRG2, CIAO3, AMD1, ALMS1, MBNL2, RAI14, MAP1LC3B, FXYD7, LPGAT1, AFF1, COASY, ADSS2, PRKACA, EPS8, SGF29, DPT, NRAS, CNOT4, BACE2, DPP6, GAS7, HS6ST1, H2AC4,
ASB4

Set: CPC009 VCAP 24H-geldanamycin-10.0
